# CRCGN012_HEPG2_24H:H04

Organism: Homo sapiens
Source: Harmonizome dataset Carcinogenome Chemical Perturbation Carcinogenicity Signatures
Set type: small molecule perturbation
Association: gene-small molecule perturbation associations by differential expression of gene following small molecule perturbation
Measurement: gene expression by L1000 assay

1-amino-2-methylanthraquinone 4.95 um perturbation at 24 h in HEPG2 (Carcinogenome)

Increased expression (29):
- PPARG (peroxisome proliferator activated receptor gamma)
- ADAM10 (ADAM metallopeptidase domain 10)
- AMDHD2 (amidohydrolase domain containing 2)
- PNKP (polynucleotide kinase 3'-phosphatase)
- ABCC5 (ATP binding cassette subfamily C member 5)
- MLLT11 (MLLT11 transcription factor 7 cofactor)
- STIMATE (STIM activating enhancer)
- CASP2 (caspase 2)
- HOXA10 (homeobox A10)
- CIAO3 (cytosolic iron-sulfur assembly component 3)
- CBR3 (carbonyl reductase 3)
- CLPX (caseinolytic mitochondrial matrix peptidase chaperone subunit X)
- LCN2 (lipocalin 2)
- INPP4B (inositol polyphosphate-4-phosphatase type II B)
- IKZF1 (IKAROS family zinc finger 1)
- CSK (C-terminal Src kinase)
- LOC122526780 (uncharacterized LOC122526780)
- PFKL (phosphofructokinase, liver type)
- ANO1 (anoctamin 1)
- GPATCH8 (G-patch domain containing 8)
- MTA2 (metastasis associated 1 family member 2)
- P4HTM (prolyl 4-hydroxylase, transmembrane)
- PCNP (PEST proteolytic signal containing nuclear protein)
- TIAM1 (TIAM Rac1 associated GEF 1)
- GATA3 (GATA binding protein 3)
- JADE2 (jade family PHD finger 2)
- MAST2 (microtubule associated serine/threonine kinase 2)
- WDTC1 (WD and tetratricopeptide repeats 1)
- VAT1 (vesicle amine transport 1)

Decreased expression (23):
SLC7A5, LDHD, PLEKHJ1, PEG10, ST6GALNAC2, FBXL12, OXA1L, TARBP1, RPS4Y1, CNDP2, THAP11, GNAS, CCNB1, MAPK13, EGF, ERC1, SLC35A1, PCMT1, CIAPIN1, ZW10, CXCL2, FKBP4, TSPAN4
